Set: LJP009 HA1E 24H-GSK-2334470-0.37
Species: Homo sapiens
Database: Enrichr library LINCS L1000 Chem Pert
Set type: genes differentially expressed after treatment with a drug or compound
Resource: https://clue.io/

Up-regulated or higher (36):
- AMIGO2 (adhesion molecule with Ig like domain 2)
- AQP3 (aquaporin 3 (Gill blood group))
- ASPN (asporin)
- CAMK2N1 (calcium/calmodulin dependent protein kinase II inhibitor 1)
- CDH11 (cadherin 11)
- CFLAR (CASP8 and FADD like apoptosis regulator)
- CHN1 (chimerin 1)
- COL15A1 (collagen type XV alpha 1 chain)
- COL5A2 (collagen type V alpha 2 chain)
- CRELD2 (CRELD disulfide isomerase 2)
- CRIM1 (cysteine rich transmembrane BMP regulator 1)
- CXCL11 (C-X-C motif chemokine ligand 11)
- DKK1 (dickkopf Wnt signaling pathway inhibitor 1)
- DNAJC12 (DnaJ heat shock protein family (Hsp40) member C12)
- EFEMP1 (EGF-like fibulin extracellular matrix protein 1)
- EXOSC4 (exosome component 4)
- FBXL12 (F-box and leucine rich repeat protein 12)
- GAS1 (growth arrest specific 1)
- GREM1 (gremlin 1, DAN family BMP antagonist)
- HBB (hemoglobin subunit beta)
- HSPA8 (heat shock protein family A (Hsp70) member 8)
- MMD (monocyte to macrophage differentiation associated)
- NELL2 (neural EGFL like 2)
- PDGFC (platelet derived growth factor C)
- PHLDA1 (pleckstrin homology like domain family A member 1)
- PLPP1 (phospholipid phosphatase 1)
- POSTN (periostin)
- RPS4Y1 (ribosomal protein S4 Y-linked 1)
- SDC2 (syndecan 2)
- SERPINF1 (serpin family F member 1)
- SERPINI1 (serpin family I member 1)
- SFRP4 (secreted frizzled related protein 4)
- SLC24A3 (solute carrier family 24 member 3)
- TACC1 (transforming acidic coiled-coil containing protein 1)
- TPD52L2 (TPD52 like 2)
- ZBTB16 (zinc finger and BTB domain containing 16)

Down-regulated or lower (32):
YWHAE, DLK1, CA12, GAL, TP53, SPON1, RPS11, TENT4A, NQO1, CX3CR1, TYRP1, LTF, SRD5A1, FOLR1, ARHGDIB, ERG, HSD17B10, TRIM2, ALDH2, AZGP1, BAALC, ALDH1A1, SLPI, UGT2B28, IPO13,
S100A8, DHCR24, PROM1, PRSS2, PDZK1, NPTX2, SOSTDC1
